Esmolol (hydrochloride)_NCI-H2030
Homo sapiens, Harmonizome dataset Tahoe Therapeutics Tahoe 100M Perturbation Atlas

Esmolol (hydrochloride) perturbation in NCI-H2030 cell line (Tahoe Therapeutics)

Set type: drug perturbation
Association: gene-drug perturbation associations by differential expression of gene following drug perturbation
Measurement: gene expression by RNA-seq

Increased expression (100):
- GRAMD1B (GRAM domain containing 1B)
- HSP90AA1 (heat shock protein 90 alpha family class A member 1)
- PDE4D (phosphodiesterase 4D)
- POTEF (POTE ankyrin domain family member F)
- FTH1 (ferritin heavy chain 1)
- PPP3CA (protein phosphatase 3 catalytic subunit alpha)
- ACTG1 (actin gamma 1)
- PITPNC1 (phosphatidylinositol transfer protein cytoplasmic 1)
- THSD4 (thrombospondin type 1 domain containing 4)
- SAMD4A (sterile alpha motif domain containing 4A)
- HSPA8 (heat shock protein family A (Hsp70) member 8)
- SEMA3C (semaphorin 3C)
- MCL1 (MCL1 apoptosis regulator, BCL2 family member)
- AKAP12 (A-kinase anchoring protein 12)
- BICC1 (BicC family RNA binding protein 1)
- HDAC9 (histone deacetylase 9)
- CXCL8 (C-X-C motif chemokine ligand 8)
- HDGF (heparin binding growth factor)
- TPM3 (tropomyosin 3)
- EEF2 (eukaryotic translation elongation factor 2)
- MACF1 (microtubule actin crosslinking factor 1)
- BIRC3 (baculoviral IAP repeat containing 3)
- WDR43 (WD repeat domain 43)
- SVIL (supervillin)
- RPS2 (ribosomal protein S2)
- FAM168A (family with sequence similarity 168 member A)
- APP (amyloid beta precursor protein)
- DENND4A (DENN domain containing 4A)
- EGR1 (early growth response 1)
- RTN4 (reticulon 4)
- RPL13A (ribosomal protein L13a)
- WWOX (WW domain containing oxidoreductase)
- RPL3 (ribosomal protein L3)
- PDLIM5 (PDZ and LIM domain 5)
- FNDC3B (fibronectin type III domain containing 3B)
- IGF2 (insulin like growth factor 2)
- RPS12 (ribosomal protein S12)
- DYNC1H1 (dynein cytoplasmic 1 heavy chain 1)
- TBC1D8 (TBC1 domain family member 8)
- DOCK4 (dedicator of cytokinesis 4)
- IGF1R (insulin like growth factor 1 receptor)
- OSMR (oncostatin M receptor)
- SDC4 (syndecan 4)
- ZFAND3 (zinc finger AN1-type containing 3)
- ASPH (aspartate beta-hydroxylase)
- NFKBIA (NFKB inhibitor alpha)
- DGKD (diacylglycerol kinase delta)
- BRD2 (bromodomain containing 2)
- ASH1L (ASH1 like histone lysine methyltransferase)
- ARIH1 (ariadne RBR E3 ubiquitin protein ligase 1)
- AP2B1 (adaptor related protein complex 2 subunit beta 1)
- HNRNPC (heterogeneous nuclear ribonucleoprotein C)
- SRGN (serglycin)
- NFAT5 (nuclear factor of activated T cells 5)
- CMIP (c-Maf inducing protein)
- GLS2 (glutaminase 2)
- RPS3 (ribosomal protein S3)
- MKLN1 (muskelin 1)
- SEMA3A (semaphorin 3A)
- VPS13B (vacuolar protein sorting 13 homolog B)
- TTC28 (tetratricopeptide repeat domain 28)
- GLIS3 (GLIS family zinc finger 3)
- EEF1A1 (eukaryotic translation elongation factor 1 alpha 1)
- IGF2BP3 (insulin like growth factor 2 mRNA binding protein 3)
- CYP24A1 (cytochrome P450 family 24 subfamily A member 1)
- IL6 (interleukin 6)
- NNMT (nicotinamide N-methyltransferase)
- NEDD4L (NEDD4 like E3 ubiquitin protein ligase)
- DOCK5 (dedicator of cytokinesis 5)
- MTHFD2L (methylenetetrahydrofolate dehydrogenase (NADP+ dependent) 2 like)
- LAMB1 (laminin subunit beta 1)
- ZNF292 (zinc finger protein 292)
- SRGAP1 (SLIT-ROBO Rho GTPase activating protein 1)
- KTN1 (kinectin 1)
- PFKP (phosphofructokinase, platelet)
- USP34 (ubiquitin specific peptidase 34)
- YBX3 (Y-box binding protein 3)
- ANKRD11 (ankyrin repeat domain 11)
- HLA-A (major histocompatibility complex, class I, A)
- PDE8A (phosphodiesterase 8A)
- SLC25A6 (solute carrier family 25 member 6)
- RAD51B (RAD51 paralog B)
- BHLHE40 (basic helix-loop-helix family member e40)
- NTN4 (netrin 4)
- ACTR3 (actin related protein 3)
- BNIP3L (BCL2 interacting protein 3 like)
- PTP4A1 (protein tyrosine phosphatase 4A1)
- ATP5F1B (ATP synthase F1 subunit beta)
- DSCAM (DS cell adhesion molecule)
- PYGL (glycogen phosphorylase L)
- ERRFI1 (ERBB receptor feedback inhibitor 1)
- MYH9 (myosin heavy chain 9)
- PFKFB3 (6-phosphofructo-2-kinase/fructose-2,6-biphosphatase 3)
- FLNA (filamin A)
- DDX5 (DEAD-box helicase 5)
- GNB1 (G protein subunit beta 1)
- HSP90AB1 (heat shock protein 90 alpha family class B member 1)
- EIF3A (eukaryotic translation initiation factor 3 subunit A)
- CRIM1 (cysteine rich transmembrane BMP regulator 1)
- RASAL2 (RAS protein activator like 2)

Decreased expression (100):
- FTL (ferritin light chain)
- HSPA5 (heat shock protein family A (Hsp70) member 5)
- TMSB10 (thymosin beta 10)
- GAPDH (glyceraldehyde-3-phosphate dehydrogenase)
- S100A10 (S100 calcium binding protein A10)
- CALM2 (calmodulin 2)
- PTMA (prothymosin alpha)
- LANCL1 (LanC like glutathione S-transferase 1)
- RPL19 (ribosomal protein L19)
- COXFA4L3 (cytochrome c oxidase associated subunit FA4L3)
- HSP90B1 (heat shock protein 90 beta family member 1)
- CYP1B1 (cytochrome P450 family 1 subfamily B member 1)
- RPL23 (ribosomal protein L23)
- RPL35A (ribosomal protein L35a)
- AHNAK (AHNAK nucleoprotein)
- RPLP1 (ribosomal protein lateral stalk subunit P1)
- NQO1 (NAD(P)H quinone dehydrogenase 1)
- RPL34 (ribosomal protein L34)
- RPL31 (ribosomal protein L31)
- CALM1 (calmodulin 1)
- RPLP0 (ribosomal protein lateral stalk subunit P0)
- RPS24 (ribosomal protein S24)
- LGALS1 (galectin 1)
- VIM (vimentin)
- FNBP1L (formin binding protein 1 like)
- TRIO (trio Rho guanine nucleotide exchange factor)
- TPT1 (tumor protein, translationally-controlled 1)
- RPS15 (ribosomal protein S15)
- RPS25 (ribosomal protein S25)
- RPS23 (ribosomal protein S23)
- GSTP1 (glutathione S-transferase pi 1)
- NPEPPS (aminopeptidase puromycin sensitive)
- MT2A (metallothionein 2A)
- ARPP19 (cAMP regulated phosphoprotein 19)
- TKT (transketolase)
- TAF15 (TATA-box binding protein associated factor 15)
- STC1 (stanniocalcin 1)
- TNPO1 (transportin 1)
- RPS5 (ribosomal protein S5)
- NCOR1 (nuclear receptor corepressor 1)
- EIF1 (eukaryotic translation initiation factor 1)
- MLLT10 (MLLT10 histone lysine methyltransferase DOT1L cofactor)
- TMEM123 (transmembrane protein 123)
- ECT2 (epithelial cell transforming 2)
- YWHAB (tyrosine 3-monooxygenase/tryptophan 5-monooxygenase activation protein beta)
- MATR3 (matrin 3)
- HP1BP3 (heterochromatin protein 1 binding protein 3)
- MARCHF6 (membrane associated ring-CH-type finger 6)
- NEK7 (NIMA related kinase 7)
- PPP3R1 (protein phosphatase 3 regulatory subunit B, alpha)
- ITCH (itchy E3 ubiquitin protein ligase)
- CCT5 (chaperonin containing TCP1 subunit 5)
- MAPK8 (mitogen-activated protein kinase 8)
- ZMYM2 (zinc finger MYM-type containing 2)
- PARD3 (par-3 family cell polarity regulator)
- YTHDF3 (YTH N6-methyladenosine RNA binding protein F3)
- FUS (FUS DNA/RNA binding protein)
- NPR2 (natriuretic peptide receptor 2)
- USP3 (ubiquitin specific peptidase 3)
- H1-0 (H1.0 linker histone)
- ARL6IP1 (ARL6 interacting reticulophagy regulator 1)
- SERF2 (small EDRK-rich factor 2)
- UQCRQ (ubiquinol-cytochrome c reductase complex III subunit VII)
- IER3 (immediate early response 3)
- TMEM263 (transmembrane protein 263)
- RPS8 (ribosomal protein S8)
- VGLL4 (vestigial like family member 4)
- MRPL13 (mitochondrial ribosomal protein L13)
- PRRC1 (proline rich coiled-coil 1)
- HMGA1 (high mobility group AT-hook 1)
- RPS19 (ribosomal protein S19)
- PPP6R3 (protein phosphatase 6 regulatory subunit 3)
- RPL38 (ribosomal protein L38)
- TOMM20 (translocase of outer mitochondrial membrane 20)
- FMNL2 (formin like 2)
- ATP5MJ (ATP synthase membrane subunit j)
- AP3B1 (adaptor related protein complex 3 subunit beta 1)
- RPL32 (ribosomal protein L32)
- ACSL4 (acyl-CoA synthetase long chain family member 4)
- VDAC1 (voltage dependent anion channel 1)
- FRMD5 (FERM domain containing 5)
- FHIP2A (FHF complex subunit HOOK interacting protein 2A)
- FAM222B (family with sequence similarity 222 member B)
- PPIB (peptidylprolyl isomerase B)
- RICTOR (RPTOR independent companion of MTOR complex 2)
- FGD4 (FYVE, RhoGEF and PH domain containing 4)
- CMTM4 (CKLF like MARVEL transmembrane domain containing 4)
- G2E3 (G2/M-phase specific E3 ubiquitin protein ligase)
- UBC (ubiquitin C)
- GNAS (GNAS complex locus)
- SF3B2 (splicing factor 3b subunit 2)
- ATP2B1 (ATPase plasma membrane Ca2+ transporting 1)
- CDK1 (cyclin dependent kinase 1)
- GOLGA4 (golgin A4)
- RPS11 (ribosomal protein S11)
- PHC3 (polyhomeotic homolog 3)
- BTG3 (BTG anti-proliferation factor 3)
- VEZT (vezatin, adherens junctions transmembrane protein)
- RPL41 (ribosomal protein L41)
- COX7C (cytochrome c oxidase subunit 7C)
